Organism: Homo sapiens
Source: Enrichr library SysMyo Muscle Gene Sets
Set type: genes differentially expressed in disease samples or models against controls
Resource: http://sys-myo.rhcloud.com/

Up-regulated or higher (300):
IL10RB, DSG3, COL11A1, ZDHHC16, PKP1, MORN4, MARCHF11, FGF21, GYS1, FGFBP1, CYP46A1, ANXA8, AAMDC, C1QTNF3, HSD11B1, 4930503E14RIK, DUSP7, RUNX3, TNNI2, SERPINB9C, TTN, MYL11, SORBS2, SLC16A13, FCHSD2,
TGOLN1, POLR2F, ATP6V0B, CBX5, PTGFRN, WNT9A, HTR2B, OTUB2, VAMP8, GM7325, EXTL1, KLF4, TTC39B, R3HDML, EEPD1, DPP7, SLA, ATP6V1E1, CDC42EP3, PDGFB, H2-K1, GM10494, EXOC3L1, PLXNA4, CCN4,
TMEM184A, COQ8A, AK5, PSTPIP1, DYSF, RDH5, KLK4, ATP1A1, PSG28, GM1564, IP6K3, MSLN, ARHGAP24, THBS1, LTBP2, SLF1, SLC2A6, IGLV3, SGK1, TMEM8B, SSXB2, SBK2, TRA2A, GSTO2, CYP2D10,
JUNB, BAG1, ADSS1, FZD2, LMAN2L, MYL1, ATP1B3, MB, SLC23A2, MACF1, ANKRD2, EDA2R, ADAM12, HYAL1, 8430408G22RIK, CALR4, TNNT2, TNNI1, AGPAT3, 2200002D01RIK, SLC6A19, IL2RB, FSTL3, INO80C, SUOX,
TAPBPL, RDH10, MFSD2A, KLF3, SLC29A1, FILIP1, MYOM2, AIF1L, OLFR215, RRM2, APOL9B, NUCB2, SERPINB9E, DCLK1, PSD3, IGHM, DNASE1L3, DUSP28, RNF181, NFKB2, ARF4, GM12696, GM11149, ECE1, USP53,
RIOK3, HAPLN4, DUSP13B, LDLRAD4, TNFRSF22, SERPINB9D, MTNR1A, DAG1, SLC38A1, CES2C, CRIP1, ADAM8, STAP2, CYP2D22, FKBP5, KCNN3, LAMB3, DYNAP, OTUD3, TSPAN33, CKB, C1GALT1C1, HTRA2, OLFR441, PDLIM1,
COL4A2, SLC38A9, CATSPER2, MYL4, TOR3A, MYMK, TNFRSF23, NABP1, IGHA, SLC12A2, GM10153, CACNB1, ATP1B1, TMEM62, DNAJC3, MAP3K14, PLEKHA7, XAF1, PRSS46P, OLFR457, NSMCE3, SLC20A1, LMAN1L, DYRK2, DBH,
DNAJB9, TMEM38B, AMACR, FRRS1, FST, MIR3068, CASQ2, TRIM72, GATM, HMOX1, PRL3D1, H1-2, PNPO, EBP, ATP1A2, PPP1R13L, SYNGR2, ADAMTSL2, HSF2BP, MORC4, GADD45B, PCDH1, GCDH, CHRNB1, COL4A1,
GLDC, BAIAP2L1, PPFIA4, LMBRD1, WIPI1, TLR6, TMEM182, OLFML2B, FAM108C, CCNDBP1, GPR63, LMOD2, ADGRG1, FBXL2, MPI, BEX1, CPD, COX8BP, TCP11L2, PEDS1, CSPG4, KRT80, BHLHE40, PRDM9, DEPTOR,
OCEL1, ITIH1, SKIL, ITGA6, ADAMTS1, ANKRD23, VAMP5, SYT8, TNNC1, NCAM1, FUT1, IL17RA, STK17B, CES2D-PS, VEGFC, PGM5, COL18A1, ENPP4, ADM2, CAMK2A, ZFP36L1, GM2373, CYP2B13, ATG9B, POSTN,
1110032A03RIK, DBI, MAF, CTSW, MFSD1, LRRC57, KLHL40, AKR1B8, SH3RF1, FGFR3, FGF11, MAP3K7CL, REEP5, TOB1, CRIP2, TMEM140, SAMD8, RAB27B, PLK2, TIMP3, SOCS2, HERPUD1, ZNG1A, ITGB6, RRAD,
HIST2H3C1, C87977, NARS2, ADAMTSL1, ATP6V1D, PORCN, CSRP3, MYOZ2, FBXW7, ACTN3, TEAD4, ELMOD2, GADL1, H2BC4, DST, ADAMTSL4, TMEM150A, DOCK11, CTRB1, TSPAN32, ALOX5, AIFM1, ATP6V0A1, INPP4B, MTTP

Set: MGS205 C2c12 myotube day2 diff exogenous myogenin v control GSE25763
Study: GSE25763
